Organism: Rattus norvegicus
Source: Enrichr library DrugMatrix
Set type: genes differentially expressed in rat or human cells and tissues after a compound
Resource: https://ntp.niehs.nih.gov/drugmatrix/

Up-regulated or higher (325):
Acaa1b, Acaa2, Acadl, Acads, Acadvl, Acat1, Acox1, Acp3, Acsl4, Acsm2, Acta2, Acy1, Adgre5, Adi1, Adora3, Adtrp, Auh, Agt, Ahcy, Aifm1, Akr1a1, Akr1c14, Akr7a3, Alas1, Apoa1,
Apoc1, Apoe, Arf5, Asgr2, Atf3, Atp5f1d, Atp5mc1, Atp5mf, Atp5po, Atp6v1f, Azgp1, Baat, Babam2, Bag3, Bola1, Bola3, Bpnt1, Bsg, Btf3, Btg2, C1qbp, C5h1orf210, Cacybp, Camk1, Cavin3,
Cbs, Cct2, Cdipt, Cdo1, Cert1, Chac1, Chkb, Cidea, Cisd1, Cisd3, Cited4, Cltc, Cmbl, Cmpk1, Cnn3, Cox14, Cox5a, Cox7a2l, Cpt2, Crot, Crym, Cth, Cycs, Cyp2c6, Cyp2e1,
Cyp3a18, Cyp3a23-3a1, Cyp3a9, Ddx27, Decr1, Depp1, Dnaja2, Dnpep, Dohh, Ebpl, Echdc2, Eef2, Ehhadh, Eif2s1, Eif4a1, Eif5, Enc1, Enpep, Ephx1, Ephx2, Exosc4, Exosc5, Fabp2, Fahd2a, Fbp1,
Fkbp11, Fkbp1a, Fos, Foxa2, Ftcd, G0s2, G6pc1, Gadd45a, Gars1, Gchfr, Gckr, Gdi2, Ggh, Glrx3, Glyatl2, Grhpr, Grpel1, Guk1, Haao, Hadh, Hadhb, Hao2, Hebp1, Herpud1, Hikeshi,
Hmga2, Hmox1, Hprt1, Hspa8, Hspb8, Hspe1, Ifrd1, Inmt, Insig2, Irak1, Isyna1, Itpa, Jun, Kat2b, Klf6, Kmo, Kynu, Lamp1, Lamtor2, Ldha, Ldhal1, Lifr, Lmcd1, LOC364802, Ltap1,
Lurap1l, Macrod1, Masp2, Mcrip2, Mdh2, Mecr, Mfn2, Mfsd2a, Mgmt, Mif, Mphosph8, Mrpl15, Mrpl16, Mrpl32, Mrpl9, Mrps12, Mrps14, Mrps18b, Mrps25, Mrps30, Mrps33, Mrps35, Msrb1, Naxd, Ncln,
Ndfip1, Ndufa3, Ndufa5, Ndufb7, Ndufb8, Ndufs6, Ndufv2, Nedd8, Nek6, Net1, Nfe2l2, Nlgn2, Nme1, Nme2, Nsun2, Ntmt1, Nubp1, Nudt4, Nudt7, Orm1, Osbpl9, Pabir1, Park7, Pccb, Pck1,
Pdcd6ip, Pdk4, Pdlim1, Perp, Pex11a, Pfdn1, Pfkfb1, Pgam1, Pgap6, Plk2, Pnpla2, Pnpt1, Pop5, Ppa1, Ppie, Ppp1r3c, Prdx1, Prelid1, Psma1, Psma4, Psma6, Psmb2, Psmb3, Psmb4, Psmb7,
Psmc1, Psmc2, Psmd2, Psme1, Psme4, Rab11a, Rab5if, Rack1, Ran, Rbis, Reep6, Retsat, RGD1561181, RGD1563521, Rheb, Rnasek, Rpl10, Rpl10a, Rpl12, Rpl13a, Rpl23, Rpl32, Rpl35a, Rpl39, Rps10,
Rps11, Rps15, Rps17, Rps19, Rps20, Rps3a, Rps5, Rps6, Rps7-ps20, Rps8, Rpsa, S100g, Sar1b, Sdf2l1, Sds, Selenof, Selenow, Serpina3n, Skic8, Slc25a20, Slc25a25, Slc25a30, Slc38a2, Slc40a1, Slc5a1,
Smad5, Sod1, Sod2, Stip1, Sub1, Suclg1, SULT1C1, Sult1e1, Sult2a1, Tbca, Tcp1, Tfam, Tfrc, Tgfbr1, Tgm2, Tgoln2, Timm10, Timm10b, Timm13, Timm23, Timm8a1, Tmem14c, Tmem205, Tmem223, Tmem256,
Tmem41a, Tnfrsf9, Tor1aip1, Tpsb2, Tpt1, Trappc6a, Trir, Tsku, Ttn, Txn1, Txnip, Uba2, Ubl3, Ubqln1, Ugdh, UGT1A6, Ugt2b15, Uqcc2, Uqcrc2, Use1, Vdac2, Vegfa, Vps29, Wbp2, Zfp36l1

Down-regulated or lower (275):
Eci3 Itih4 RGD1564906 Cxxc5 Creg1 Sult1a1 C1s Gls2 Lipc Serpina3m Notch2 Serping1 Anxa1 Fads2 Sc5d Rab38 Hspa5 Echs1 Tmed9 Swi5 Hp Wbp1l Oas1k Eef1b2 Abcb11
Pxmp2 Slc6a13 Nt5e Akr1d1 Aldh6a1 Mrps24 Plpp3 Cldn3 Tmed10 Dnajc3 C1qc Ube2l6 Nptxr C4bpb Cyp7a1 Mtarc1 Phlda3 Myh9 Sert1 Flna Cd74 Nsdhl C1qb Slco2b1 Slc7a9
Aldh3a2 Plg Etfb Cideb Apcs Fads1 Serpina11 Asic3 Hrg Urah Gldc Khk Gnmt Sparc Fabp7 Rbp1 Alb Gbe1 Stmn1 Cfi Avpr1a Col18a1 Slc2a2 Pebp1 Stap2
Abcc6 Hsd17b6 Acsl1 Dhtkd1 Rnls Mpc1 Ddc P4hb C4bpa RGD1565157 Pecr Sypl1 Gc S100a9 Fdft1 Prph Ndufb10 Slc19a2 Pah Ccs Pgrmc1 Plac8 Gstt3 Ddx6 Gamt
Isca2 Psmg1 Cyp2c22 Ca3 Tubb4b Tram1 F5 Rnaset2 Rrbp1 Sptbn1 Dynlt3 Sec11a Ufsp2 Stac3 Stat2 Ctsc Upb1 F10 RT1-Da Slc10a1 Sigmar1 Fbxo7 Npc2 Mpnd Shmt2
Tmem97 Pttg1ip Alad Lman1 Sf3b2 Alcam Pigr Stmp1 Srd5a1 Msmo1 Myd88 Srsf5 Ninj1 Rcl1 Mvd Wfdc2 Il1rap Cela1 Pdia5 Mrpl27 Itm2c Arap1 Tmem176a Mrfap1 Cpn1
Spp2 Alas2 Mtch2 Ebp Fasn Anpep Mrps7 Uso1 Apoa5 C1qa RGD1565889 Mgst1 Dgat2 Pdia3 Ctsh Fetub Ibsp Helz2 Prodh1 Lgals3bp Adipor2 Lrp1 Xpo7 Acss2 Nit2
Fcna Mat1a Acly Pnp Serpina3c Cd302 Pemt Mgat4b LOC100125365 Son Rida Ubl4a Amfr Scarb1 Papss2 Icam1 Srrm2 Cyp4f6 Sdf4 Nit1 Rcbtb2 Igfbp3 Canx Manf Prg2
C2 Pkig Ccl6 Csrp1 Rarres2 Pdia4 Comt Hmgb2 Cdh1 Idi1 Stt3b Slc38a3 Vtn Tmcc2 Fth1 Serp1 Hsd17b2 Rdh11 Ang C9 Laptm4b Fgb Apoa2 Glul Tacr1
Gjb1 Tspan31 Cpb2 Gsta2 Reln Tyrobp Dpys HSD3B Ces1c Cp Gstm1 Gsta3 Prodh2 Cyp2a2 Cyp1a2 Tsc22d1 Pon1 Gda Copz1 Gucy1b2 Eif4g2 Secisbp2l Nrep Atp5mc3 Hoga1 Vkorc1
Pmvk Tm4sf4 Serpind1 C3 Gk Acp2 Smim14 Rpl6 Adh1c Esd Echdc1 Csad Cdc42 Smpd1 Tst Cyp2c11 Hsbp1 Pacc1 Selenop Pon2 Itih3 Rnase4 Spcs3 Map2k5

Gene set: Norethindrone Acetate-125 mg/kg in Corn Oil-Rat-Liver-5d
